Nafamostat
Homo sapiens, Enrichr library LINCS L1000 Chem Pert Consensus Sigs

Set type: genes differentially expressed after treatment with a drug or compound
Resource: https://maayanlab.cloud/sigcom-lincs/#/Download

Up-regulated or higher (245):
ARHGEF3, B2M, KRT5, PI3, COPA, AGR2, DKK3, DNAJB1, COL7A1, MYLK, CDC42SE1, ZC3H4, SFTPC, SNAP25, DLK1, CANX, EIF5, SERP1, GDI2, CNOT4, IGFBP5, EIF5A, TKTL1, CHI3L2, GALNT7,
GLG1, KDM5A, JAK1, S100A9, SHB, GLUL, TMBIM6, PCBP2, PDE4B, FOCAD, BUB1, MYB, ZNF395, EFNA1, COQ8A, SLC6A14, PAK1, TPD52L1, NME5, AQP4, ENO1, SPARC, SLC2A5, ADD3, THOC2,
CRYBG1, EIF4B, AK4, MAP3K5, SPRR3, BBX, CDC42, ALDOC, PRKACB, MLF1, RPS6KA2, KIF14, IRF6, ARL8B, GPM6B, ENTPD3, NBPF10, MRTFB, NTRK2, IPO7, TFPI, ELOVL5, IDH2, CREB3L2, BACE2,
NFKBIE, HIVEP2, CXCL3, LMO4, TLE4, BRD2, NHERF1, SORL1, ATP1A1, SELL, SND1, TNC, LTF, CAPRIN1, TXNIP, TCIM, SCGB1A1, ABLIM1, RAD23B, MSMB, IKZF1, ELF5, IMPDH2, NDRG2, PJA2,
VLDLR, DEFB1, RRAGD, MRPS16, KDM3A, HSPA2, S100A8, CD59, ATP5MC2, WASHC4, ZIC1, CLDN10, CXCL5, CBX5, PFKP, TAF15, SLC2A10, LY75, ZC3H11A, TMEM45A, DRC9, RBMS1, PLTP, SPP1, ALAD,
LTA4H, ACTA2, GALNT3, PDZK1IP1, BCLAF1, PSIP1, MGP, AOC1, KCNJ16, AUTS2, NUDT4, RARRES1, HSP90AA1, NFIB, FBXL7, SRSF1, CUL4B, IL1RN, CDC25B, MKNK2, UCHL1, BTG2, CHPT1, FAM120A, NEBL,
EIF4G1, CSGALNACT1, TFCP2L1, SLC44A4, SH3BGRL, NKX3-1, FXR1, CLDN8, AP1S1, CXCL8, WNT5A, RNF167, ABITRAM, SLC7A8, CXCL2, GATM, NCOA1, NFAT5, COG5, SERPINA3, AHNAK, MYH11, ETNPPL, MT1HL1, LZTS3,
FAM171A1, ACTG2, CCNG1, CASP2, CSTA, MGST3, ROBO1, GALNT12, DAZAP2, HLA-DRA, SMARCA2, LETMD1, ARHGEF6, CHL1, STAR, MMP12, KLHL24, NUCKS1, TCN1, LDLRAP1, ENC1, ZFP36L2, NAP1L1, CEACAM6, ESD,
BCL11B, S100A2, HSPD1, LAMP3, FAIM2, PABPC3, KLHL9, CD164, IFI16, IL6ST, RHOBTB3, ALDH6A1, CRK, CSTB, DLST, MAL, TSPAN8, IKBKE, VWF, PEG3, SMAD1, PLCB1, ALDH9A1, BAALC, CEACAM1,
FOXC1, CARMIL1, ANP32B, TACSTD2, SMARCA1, CXCL1, NAV2, CLCN3, SOBP, TREM1, ANXA6, KRT14, ALDH18A1, PTPN4, RAB14, STEAP1, KLK11, SET, TRAF3IP2, RNASET2

Down-regulated or lower (247):
ABCA2 ABCC10 ABCC4 ADGRE5 ADGRG2 ADI1 ADIPOQ ADRM1 AGRN AKR7A2 AMIGO2 ANPEP ANXA4 APBB2 APOB ASPH ASPN ASS1 ATF3 ATP6V1D AXL BANK1 BCAM BCL2L1 CA2
CBS CCDC86 CCL19 CCN2 CD200 CD320 CD36 CD40 CDKN2A CFH CGA CHAC1 CHN2 CHPF CILP CKB CKLF CLEC3B CLIC3 CLIC5 CNIH4 CNPY3 COA3 COL16A1 COL5A1
COL6A1 COL6A2 COMP COX17 CTH CTSL CXCL10 CXCL11 CXCL14 CXCL9 CYBRD1 DAAM2 DCK DEGS1 DLC1 DNAJB14 DPT DSP ECI1 ECM1 EEF1A2 ELN ENPP1 ETNK1 EXT1
FABP4 FAM50A FBLN1 FBLN2 FBN2 FGL2 FHL1 FIS1 FLNC FOXF1 FOXF2 FRZB FST FUT1 GADD45A GDF15 GMPR GNG10 GPAA1 GREM1 GRSF1 GZMA HBD HCFC1R1 HHEX
HOMER2 HOXB2 HPGD HSPB7 HTR3A IDO1 IFIT1 IFNAR1 IL18 INSM1 IPO13 ISG15 ITGB1BP1 JMJD6 KCNE4 KCNK3 KRT18 KRT19 KRT8 LAP3 LAPTM4B LAT2 LGALS3BP LRRC15 LST1
LY6E MDK MET MFAP2 MFAP5 MN1 MOK MRPL13 MSANTD2 MSLN MTCL1 MTRR MX1 MXRA7 MXRA8 NECTIN3 NES NFU1 NNMT NPIPB3 NPTX1 NPTX2 NUP85 NUSAP1 NVL
NXN OGFOD3 OLFML3 OSBPL10 P2RY14 PCDH7 PCOLCE2 PDGFD PDGFRL PDLIM3 PDLIM5 PDLIM7 PEG10 PERP PFDN4 PGRMC2 PHLDA2 PIEZO2 PLA2G4C PLAAT3 PLAC8 PLAT PLEKHM1 PLXNB2 PPARG
PPIC PRDX2 PSMD8 PTGER3 PTGIS PTGS2 PTP4A3 PTS PUF60 PXDN RARRES2 RDH14 REEP1 RGS1 RGS16 RPS4Y1 RRM2 RTN2 RUFY2 S100A4 S100P SAMSN1 SAR1B SCAF4 SCG5
SCGB1D2 SCGB2A1 SCNN1A SDC3 SEL1L3 SELENBP1 SEMA3B SERTAD3 SEZ6L2 SLC19A2 SLC20A1 SLC25A32 SLC75A1 SLC7A5 SLCO4A1 SLIT2 SMAD7 SMC1A SMTN SNX13 SPON2 SPRY1 SPRY2 SPRY4 SUPV3L1
TBCB TFPI2 TGFB1 TGFB1I1 TIMP3 TLE2 TLR4 TMEM131 TMPRSS3 TNNT1 TRAF5 TRPA1 TSPAN12 TYMS TYROBP UBB VCAM1 VEGFA VPREB3 ZBED2 ZBTB20 ZNF586
